Organism: Homo sapiens
Source: Harmonizome dataset Tahoe Therapeutics Tahoe 100M Perturbation Atlas
Set type: drug perturbation
Association: gene-drug perturbation associations by differential expression of gene following drug perturbation
Measurement: gene expression by RNA-seq

Increased expression (100):
AREG, DCBLD2, SLC2A3, NLGN1, DST, HSPD1, HSP90AB1, ERRFI1, TENM3, SERPINB2, TXNRD1, PHLDA1, ZBTB20, TMEM41B, ANKRD12, SLC38A2, VIM, HSP90AA1, BIRC6, NEK7, GAPDH, BIRC3, ROBO2, PDE4D, PGK1,
IMMP2L, PABPC1, EIF1, PUM2, NPM1, SMYD3, EPHA6, GJA1, ZNF292, PCBP2, ITGB1, MMP12, ANXA1, SEMA3C, KIF5B, LDHA, FXR1, DTNA, USP34, TBC1D5, CARD16, PDK4, PDE4B, LRRTM4, YEATS2,
CXADR, NEBL, EGLN1, TPR, ERBB4, RAD51B, EHBP1, WNK1, BCAS3, EEF1A1, ALDH1A1, CPOX, LRBA, TAS2R14, AKT3, ADGRG6, CAND1, ATP2C1, TRA2B, LMO7, PRKDC, RSRC1, NR5A2, ECT2, NIPBL,
RPLP0, SMCHD1, ATP11A, DKK1, TNPO1, PTPRZ1, KIAA1328, NDUFV2, EPHA5, FER, CEP192, NF1, EXOC6B, IL6ST, ROCK1, HNRNPA2B1, SMC4, NAMPT, KPNA4, PTGES3, ARHGAP12, MBD5, TMEM123, PREPL, GABARAPL1

Decreased expression (100):
- SCD (stearoyl-CoA desaturase)
- TMSB10 (thymosin beta 10)
- PTMA (prothymosin alpha)
- HMGA2 (high mobility group AT-hook 2)
- CALR (calreticulin)
- RAB7A (RAB7A, member RAS oncogene family)
- FTL (ferritin light chain)
- TPT1 (tumor protein, translationally-controlled 1)
- ASPH (aspartate beta-hydroxylase)
- LOC102724023 (glutamine amidotransferase class 1 domain containing 3B)
- INTS6 (integrator complex subunit 6)
- EGR1 (early growth response 1)
- RPL35A (ribosomal protein L35a)
- HSPA5 (heat shock protein family A (Hsp70) member 5)
- IFIH1 (interferon induced with helicase C domain 1)
- ZNF804A (zinc finger protein 804A)
- CSMD3 (CUB and Sushi multiple domains 3)
- TBCA (tubulin folding cofactor A)
- LRRC23 (leucine rich repeat containing 23)
- ACTG1 (actin gamma 1)
- SMURF2 (SMAD specific E3 ubiquitin protein ligase 2)
- HMGB1 (high mobility group box 1)
- KRR1 (KRR1 small subunit processome component)
- GNAS (GNAS complex locus)
- S100A10 (S100 calcium binding protein A10)
- GNB1 (G protein subunit beta 1)
- ADIPOR2 (adiponectin receptor 2)
- RPS19 (ribosomal protein S19)
- P4HB (prolyl 4-hydroxylase subunit beta)
- YBX3 (Y-box binding protein 3)
- RPS25 (ribosomal protein S25)
- PSMA7 (proteasome 20S subunit alpha 7)
- CUX1 (cut like homeobox 1)
- ANKRD11 (ankyrin repeat domain 11)
- GCG (glucagon)
- MYPN (myopalladin)
- PABPC4 (poly(A) binding protein cytoplasmic 4)
- YBX1 (Y-box binding protein 1)
- PPP1R10 (protein phosphatase 1 regulatory subunit 10)
- KHSRP (KH-type splicing regulatory protein)
- ASXL1 (ASXL transcriptional regulator 1)
- PMEPA1 (prostate transmembrane protein, androgen induced 1)
- RSU1 (Ras suppressor protein 1)
- TIMP2 (TIMP metallopeptidase inhibitor 2)
- RPL34 (ribosomal protein L34)
- NAV3 (neuron navigator 3)
- ADD2 (adducin 2)
- CRK (CRK proto-oncogene, adaptor protein)
- NHSL1 (NHS like 1)
- DDX5 (DEAD-box helicase 5)
- RPLP2 (ribosomal protein lateral stalk subunit P2)
- TCF20 (transcription factor 20)
- ASXL2 (ASXL transcriptional regulator 2)
- RPS23 (ribosomal protein S23)
- MYL12B (myosin light chain 12B)
- MAP4 (microtubule associated protein 4)
- PRIM2 (DNA primase subunit 2)
- HSPH1 (heat shock protein family H (Hsp110) member 1)
- TUBA1B (tubulin alpha 1b)
- BDP1 (BDP1 general transcription factor IIIB subunit)
- RPL36 (ribosomal protein L36)
- JUN (Jun proto-oncogene, AP-1 transcription factor subunit)
- STAU1 (staufen double-stranded RNA binding protein 1)
- RFFL (ring finger and FYVE like domain containing E3 ubiquitin protein ligase)
- PDCD6 (programmed cell death 6)
- CALD1 (caldesmon 1)
- LRPPRC (leucine rich pentatricopeptide repeat containing)
- RPS24 (ribosomal protein S24)
- HMGA1 (high mobility group AT-hook 1)
- PHACTR4 (phosphatase and actin regulator 4)
- CFAP70 (cilia and flagella associated protein 70)
- TGM2 (transglutaminase 2)
- DGKH (diacylglycerol kinase eta)
- UNC13A (unc-13 homolog A)
- PCF11 (PCF11 cleavage and polyadenylation factor subunit)
- MACF1 (microtubule actin crosslinking factor 1)
- SLC7A11 (solute carrier family 7 member 11)
- FASN (fatty acid synthase)
- CTNND1 (catenin delta 1)
- TCF12 (transcription factor 12)
- MYOM1 (myomesin 1)
- FCHSD2 (FCH and double SH3 domains 2)
- SLC25A6 (solute carrier family 25 member 6)
- HLCS (holocarboxylase synthetase)
- SLC9A1 (solute carrier family 9 member A1)
- MEF2D (myocyte enhancer factor 2D)
- RBM10 (RNA binding motif protein 10)
- GATAD2B (GATA zinc finger domain containing 2B)
- HS6ST2 (heparan sulfate 6-O-sulfotransferase 2)
- NOP56 (NOP56 ribonucleoprotein)
- RPL27 (ribosomal protein L27)
- FRMD5 (FERM domain containing 5)
- SMIM44 (small integral membrane protein 44)
- TMEM181 (transmembrane protein 181)
- DDIT3 (DNA damage inducible transcript 3)
- EIF5B (eukaryotic translation initiation factor 5B)
- FKBP2 (FKBP prolyl isomerase 2)
- TCOF1 (treacle ribosome biogenesis factor 1)
- PIK3R3 (phosphoinositide-3-kinase regulatory subunit 3)
- ANKRD28 (ankyrin repeat domain 28)

Gene set: Simotinib_A-427
Simotinib perturbation in A-427 cell line (Tahoe Therapeutics)
